Gene set: Berberine (chloride hydrate)_LOX-IMVI
Species: Homo sapiens
Database: Harmonizome dataset Tahoe Therapeutics Tahoe 100M Perturbation Atlas
Description: Berberine (chloride hydrate) perturbation in LOX-IMVI cell line (Tahoe Therapeutics)
Set type: drug perturbation
Association: gene-drug perturbation associations by differential expression of gene following drug perturbation
Measurement: gene expression by RNA-seq

Increased expression (100):
- AKAP12 (A-kinase anchoring protein 12)
- EXT1 (exostosin glycosyltransferase 1)
- DTNA (dystrobrevin alpha)
- SAMD3 (sterile alpha motif domain containing 3)
- ERRFI1 (ERBB receptor feedback inhibitor 1)
- RPS6 (ribosomal protein S6)
- PLOD2 (procollagen-lysine,2-oxoglutarate 5-dioxygenase 2)
- PRKG1 (protein kinase cGMP-dependent 1)
- PBX3 (PBX homeobox 3)
- SDCCAG8 (SHH signaling and ciliogenesis regulator SDCCAG8)
- POTEF (POTE ankyrin domain family member F)
- ADAMTS6 (ADAM metallopeptidase with thrombospondin type 1 motif 6)
- TEAD1 (TEA domain transcription factor 1)
- NAV3 (neuron navigator 3)
- ESM1 (endothelial cell specific molecule 1)
- KIAA1217 (KIAA1217)
- MARCHF4 (membrane associated ring-CH-type finger 4)
- ENKUR (enkurin, TRPC channel interacting protein)
- ANK3 (ankyrin 3)
- PABPC1 (poly(A) binding protein cytoplasmic 1)
- LIMA1 (LIM domain and actin binding 1)
- DSCAM (DS cell adhesion molecule)
- VIM (vimentin)
- NAP1L1 (nucleosome assembly protein 1 like 1)
- CXCL8 (C-X-C motif chemokine ligand 8)
- NPM1 (nucleophosmin 1)
- HDAC9 (histone deacetylase 9)
- ASPH (aspartate beta-hydroxylase)
- RASSF8 (Ras association domain family member 8)
- USP34 (ubiquitin specific peptidase 34)
- PHACTR1 (phosphatase and actin regulator 1)
- ITGA6 (integrin subunit alpha 6)
- SERPINE1 (serpin family E member 1)
- P4HA1 (prolyl 4-hydroxylase subunit alpha 1)
- PPP1R15A (protein phosphatase 1 regulatory subunit 15A)
- DOCK4 (dedicator of cytokinesis 4)
- ZNF638 (zinc finger protein 638)
- UBA6 (ubiquitin like modifier activating enzyme 6)
- MYO10 (myosin X)
- RPS2 (ribosomal protein S2)
- C2CD2 (C2 calcium dependent domain containing 2)
- CALD1 (caldesmon 1)
- SLC2A3 (solute carrier family 2 member 3)
- DNAJC5 (DnaJ heat shock protein family (Hsp40) member C5)
- MAPKAP1 (MAPK associated protein 1)
- IGF2BP2 (insulin like growth factor 2 mRNA binding protein 2)
- SAMD4A (sterile alpha motif domain containing 4A)
- ASAP1 (ArfGAP with SH3 domain, ankyrin repeat and PH domain 1)
- NTM (neurotrimin)
- HSP90AB1 (heat shock protein 90 alpha family class B member 1)
- PIBF1 (progesterone immunomodulatory binding factor 1)
- ENO1 (enolase 1)
- HSP90B1 (heat shock protein 90 beta family member 1)
- HSP90AA1 (heat shock protein 90 alpha family class A member 1)
- FER (FER tyrosine kinase)
- GPHN (gephyrin)
- ARHGAP21 (Rho GTPase activating protein 21)
- EFNA5 (ephrin A5)
- ANTXR2 (ANTXR cell adhesion molecule 2)
- BZW1 (basic leucine zipper and W2 domains 1)
- ARFGEF3 (ARFGEF family member 3)
- RND3 (Rho family GTPase 3)
- SET (SET nuclear proto-oncogene)
- HNRNPU (heterogeneous nuclear ribonucleoprotein U)
- TPM3 (tropomyosin 3)
- EIF3A (eukaryotic translation initiation factor 3 subunit A)
- HAS2 (hyaluronan synthase 2)
- LIMCH1 (LIM and calponin homology domains 1)
- ZEB1 (zinc finger E-box binding homeobox 1)
- BPTF (bromodomain PHD finger transcription factor)
- EIF5B (eukaryotic translation initiation factor 5B)
- SRGAP1 (SLIT-ROBO Rho GTPase activating protein 1)
- HEG1 (heart development protein with EGF like domains 1)
- SIPA1L3 (signal induced proliferation associated 1 like 3)
- GRAMD1B (GRAM domain containing 1B)
- ZCCHC7 (zinc finger CCHC-type containing 7)
- PRKRIP1 (PRKR interacting protein 1)
- RABGAP1L (RAB GTPase activating protein 1 like)
- NALF1 (NALCN channel auxiliary factor 1)
- PACS1 (phosphofurin acidic cluster sorting protein 1)
- DGKI (diacylglycerol kinase iota)
- KDM7A (lysine demethylase 7A)
- MAP2K1 (mitogen-activated protein kinase kinase 1)
- MSN (moesin)
- ASCC3 (activating signal cointegrator 1 complex subunit 3)
- ARHGAP18 (Rho GTPase activating protein 18)
- KTN1 (kinectin 1)
- SPATS2 (spermatogenesis associated serine rich 2)
- SHANK1 (SH3 and multiple ankyrin repeat domains 1)
- ADTRP (androgen dependent TFPI regulating protein)
- XRCC5 (X-ray repair cross complementing 5)
- MAP3K20 (mitogen-activated protein kinase kinase kinase 20)
- PTPRD (protein tyrosine phosphatase receptor type D)
- TTC3 (tetratricopeptide repeat domain 3)
- HSPA8 (heat shock protein family A (Hsp70) member 8)
- IMMP2L (inner mitochondrial membrane peptidase subunit 2)
- JMJD1C (jumonji domain containing 1C)
- RSL1D1 (ribosomal L1 domain containing 1)
- RNMT (RNA guanine-7 methyltransferase)
- EXOC2 (exocyst complex component 2)

Decreased expression (100):
- GAPDH (glyceraldehyde-3-phosphate dehydrogenase)
- TMSB10 (thymosin beta 10)
- GPC6 (glypican 6)
- FNDC3B (fibronectin type III domain containing 3B)
- NEDD4L (NEDD4 like E3 ubiquitin protein ligase)
- VCL (vinculin)
- ACTG1 (actin gamma 1)
- FTL (ferritin light chain)
- PTMA (prothymosin alpha)
- PDE4D (phosphodiesterase 4D)
- TRIO (trio Rho guanine nucleotide exchange factor)
- RTN4 (reticulon 4)
- SMAD3 (SMAD family member 3)
- CD44 (CD44 molecule (IN blood group))
- UBR5 (ubiquitin protein ligase E3 component n-recognin 5)
- FN1 (fibronectin 1)
- ZSWIM6 (zinc finger SWIM-type containing 6)
- BRIP1 (BRCA1 interacting DNA helicase 1)
- RPL23 (ribosomal protein L23)
- RPS21 (ribosomal protein S21)
- RPS23 (ribosomal protein S23)
- TPT1 (tumor protein, translationally-controlled 1)
- TANC2 (tetratricopeptide repeat, ankyrin repeat and coiled-coil containing 2)
- ALCAM (activated leukocyte cell adhesion molecule)
- CTSB (cathepsin B)
- ANXA2 (annexin A2)
- RPLP2 (ribosomal protein lateral stalk subunit P2)
- YWHAZ (tyrosine 3-monooxygenase/tryptophan 5-monooxygenase activation protein zeta)
- GBE1 (1,4-alpha-glucan branching enzyme 1)
- UBC (ubiquitin C)
- RBM39 (RNA binding motif protein 39)
- LPP (LIM domain containing preferred translocation partner in lipoma)
- FLNA (filamin A)
- PTCHD4 (patched domain containing 4)
- RIGI (RNA sensor RIG-I)
- TNNC1 (troponin C1, slow skeletal and cardiac type)
- EIF4A1 (eukaryotic translation initiation factor 4A1)
- EPB41L2 (erythrocyte membrane protein band 4.1 like 2)
- MYOF (myoferlin)
- NDRG1 (N-myc downstream regulated 1)
- CD109 (CD109 molecule)
- TRPS1 (transcriptional repressor GATA binding 1)
- TOP2A (DNA topoisomerase II alpha)
- DIAPH3 (diaphanous related formin 3)
- EIF3H (eukaryotic translation initiation factor 3 subunit H)
- KLF7 (KLF transcription factor 7)
- ABL2 (ABL proto-oncogene 2, non-receptor tyrosine kinase)
- MDM2 (MDM2 proto-oncogene)
- BNC2 (basonuclin zinc finger protein 2)
- ATXN1 (ataxin 1)
- WAC (WW domain containing adaptor with coiled-coil)
- EGR1 (early growth response 1)
- SMURF2 (SMAD specific E3 ubiquitin protein ligase 2)
- LOC112694756 (uncharaterized LOC112694756)
- RPS24 (ribosomal protein S24)
- KLF6 (KLF transcription factor 6)
- MARCKS (myristoylated alanine rich protein kinase C substrate)
- ZFAND3 (zinc finger AN1-type containing 3)
- IQGAP1 (IQ motif containing GTPase activating protein 1)
- SPRED2 (sprouty related EVH1 domain containing 2)
- RPL32 (ribosomal protein L32)
- H1-0 (H1.0 linker histone)
- RPS27A (ribosomal protein S27a)
- KCNMA1 (potassium calcium-activated channel subfamily M alpha 1)
- DDAH1 (dimethylarginine dimethylaminohydrolase 1)
- ARL6IP1 (ARL6 interacting reticulophagy regulator 1)
- UGCG (UDP-glucose ceramide glucosyltransferase)
- GNAQ (G protein subunit alpha q)
- NUCKS1 (nuclear casein kinase and cyclin dependent kinase substrate 1)
- RPS19 (ribosomal protein S19)
- HSPA5 (heat shock protein family A (Hsp70) member 5)
- REV3L (REV3 like, DNA directed polymerase zeta catalytic subunit)
- SBF2 (SET binding factor 2)
- HNRNPH1 (heterogeneous nuclear ribonucleoprotein H1)
- RPS13 (ribosomal protein S13)
- HMGA1 (high mobility group AT-hook 1)
- NLGN1 (neuroligin 1)
- MED13L (mediator complex subunit 13L)
- RPL38 (ribosomal protein L38)
- ZNF217 (zinc finger protein 217)
- RPL35A (ribosomal protein L35a)
- SLC38A2 (solute carrier family 38 member 2)
- MT2A (metallothionein 2A)
- GNAS (GNAS complex locus)
- RPL34 (ribosomal protein L34)
- ZNF292 (zinc finger protein 292)
- RAD21 (RAD21 cohesin complex component)
- MAP1B (microtubule associated protein 1B)
- FRMD6 (FERM domain containing 6)
- CUL3 (cullin 3)
- OSMR (oncostatin M receptor)
- UQCRB (ubiquinol-cytochrome c reductase binding protein)
- MARCHF6 (membrane associated ring-CH-type finger 6)
- RPL19 (ribosomal protein L19)
- TM4SF1 (transmembrane 4 L six family member 1)
- ZMYM2 (zinc finger MYM-type containing 2)
- RPL36A (ribosomal protein L36a)
- INTS6 (integrator complex subunit 6)
- TSC22D1 (TSC22 domain family member 1)
- RPL27A (ribosomal protein L27a)
